Organism: Homo sapiens
Source: Harmonizome dataset Tahoe Therapeutics Tahoe 100M Perturbation Atlas
Set type: drug perturbation
Association: gene-drug perturbation associations by differential expression of gene following drug perturbation
Measurement: gene expression by RNA-seq

Increased expression (100):
P4HB, FNDC3B, CANX, EXT1, PTGS2, GBE1, APLP2, PLOD2, TRIO, FN1, PHLDA1, AHR, SFTPA2, HNRNPA2B1, ITGA2, ZSWIM6, FAT1, COPA, MYH9, HIVEP2, BIRC6, ETNK1, HSP90AB1, VEGFA, CRIM1,
ASPH, SPTBN1, KCNMA1, SUCO, GAPDH, GPC6, SEC31A, PTK2, GPATCH2L, P4HA1, RBPJ, HUWE1, UBR5, OGA, TXNIP, CD109, TPM3, NAMPT, MAP4K4, NDRG1, ATP2B1, HERC4, HELZ, TBC1D8, MGAT5,
CADM1, GOLGA4, ZCCHC7, VCL, VMP1, NR3C1, STC2, TENT2, PPFIBP1, PCBP2, SHB, ACBD3, SMAD3, RBM39, RICTOR, KDM2A, SEPTIN9, NRP1, YWHAZ, AKAP9, SVIL, MBNL1, RUNX1, ARID4B, ZC3H11A,
INTS6, ATXN1, AGAP1, CTBP2, RB1CC1, DST, MACF1, DOCK5, HSP90B1, EPS8, DNAJC3, MAML2, PRRC2C, IL6ST, PRELID2, DHX15, RCOR1, PKM, DCBLD2, HDGF, LRBA, MTR, VPS13B, SFPQ, GOLGB1

Decreased expression (100):
CYP1B1, FTL, TPT1, TMSB10, HLA-B, RPL35A, SOX4, TMSB4X, IER3, SCD, MT2A, PTMA, ACTG1, RPL31, TMEM156, S100A6, S100A10, RPL38, NRG1, RPS8, EIF1, NPEPPS, RPL34, RPS24, RPLP1,
ACSL4, HSPA5, IRF2BP2, CXCL1, ZFP36L1, RPS21, HLA-A, DNAH5, CXCL8, RPL37A, RPL36A, AKAP12, RPS27A, CP, ARF1, LAMB3, TM4SF1, NT5C2, JUN, MT1X, TRIM56, GCC2, GNAS, RPL36AL, UBB,
ETV1, KLHL5, ZMYND8, SLC38A1, IMMP2L, RPLP2, P4HA2, SERPINE2, FDPS, RPL12, LOC102724023, IFI6, ISG15, RPS6, SERPINE1, B2M, VDAC1, PARP14, XAF1, BHLHE40, CD63, CTSD, RPS28, MYL12B, CAVIN1,
H3-3B, TOMM7, UQCRB, RPL32, SELENOK, H1-0, CTSB, RPS29, TLK1, SKP1, ARL6IP1, KDM3A, RRBP1, CHCHD2, CSTB, SEC61G, IFITM1, KCNQ5, WSB1, SLC25A37, CALM2, SLC25A36, RPL26, DDX18, RPL36

Gene list: Methylprednisolone succinate_SW 900
Methylprednisolone succinate perturbation in SW 900 cell line (Tahoe Therapeutics)
